# RPL24

Organism: Homo sapiens
Source: CM4AI KOLF21J CRISPRi Gene Perturbation Atlas, Harmonizome

Up-regulated genes (220):
SLC35H1, CHAF1B, ARMH3, NMRK1, FAM91A1, GSKIP, KITLG, TOMM22, POC1A, TMEM87B, NR2C2AP, SLC6A15, ABCA7, FBXL3, PNPLA7, AASDH, AK5, MTX2, PABPC4, NBDY, GPN3, ETS2, SCAMP3, MIF4GD, RRP12,
GOT1, ENTPD1, MSRA, IKZF4, ZFYVE21, PBLD, PRRX2, CNEP1R1, ANO2, EIF2B4, CCL2, USP32, SERP2, PDGFD, B4GALT2, ASCC2, GPX4, SYTL1, RABGEF1, TCHP, BICRA, KLHDC2, NR3C1, RBM27, HSCB,
SDC1, G6PC3, TIMM44, PINK1, ZNF700, ZNF732, TMEM38B, STC2, USP3, NAALADL2, PSME2, SHISA2, MCM2, CHST14, CRELD1, CCDC82, MLLT3, NT5C3A, EYS, PRKAR1B, NUDT22, VSTM5, GBE1, FGF14, LNPEP,
GEMIN8, NUDT2, LDB2, CREB3L4, CALU, MCOLN2, ALKAL2, VSIG10L, TMEM263, RUNDC1, UBTD1, NRG1, KRCC1, SCN4A, DUSP3, KCTD6, TTC5, DHX32, MLF2, TBC1D4, SCAF1, ZNF678, RWDD3, AP4S1, PPIC,
LBH, AHR, RNF185, SIGIRR, NECTIN1, ZNF397, LRFN5, FAM53C, GCLM, SLC2A10, GPX8, SMAD1, DPYD, SPATA6L, JOSD1, MFAP3L, ZC3H3, SRSF1, IGSF9B, PSAP, SYCE1L, POP4, ENTREP1, NDUFAF5, TATDN3,
ARL15, ZNF486, ZNF573, RAB11FIP5, H2AC12, XPR1, NAGLU, ZBED5, CDK7, VPS28, FCF1, THOC3, TMEM232, SARS1, STARD9, PRPF38A, ULK2, RRAGB, IRS1, TMED4, YEATS2, ANKRD9, EAF1, ZNF844, DPH7,
ZNF747, ARMCX4, ZNF891, FBXO8, MAP1B, IFT56, NEMP2, ADA2, HSPA12A, MARCHF1, EEIG2, ZNF362, SAT2, CUL9, CLOCK, ZNF667, PNKP, NBPF9, DELE1, MCM9, ALKBH2, TMEM214, MT1E, ZNF621, GAP43,
SPINK8, SMARCB1, THRB, NAT10, FBXO31, ABCB9, PROCR, SNX30, COPRS, CHST8, VPS72, SLC30A1, TBC1D30, ATP6V0B, CCZ1B, SRPRB, KIF5A, MRPL49, IL13RA1, ADPRS, ZNF266, PHLDA1, MAN2B1, TRIM11, RAVER2,
THEM4, ASPHD1, ISG15, YLPM1, MRC2, IPPK, CA14, CDCA8, TMEM164, LRCH1, GRIN2A, MTUS1, RAB43, MAPKAPK2, TMEM143, MAP3K4, LYRM1, MANBAL, C8orf76, H1-5
